Organism: Homo sapiens
Source: Harmonizome dataset Carcinogenome Chemical Perturbation Carcinogenicity Signatures
Set type: small molecule perturbation
Association: gene-small molecule perturbation associations by differential expression of gene following small molecule perturbation
Measurement: gene expression by L1000 assay

Increased expression (96):
- AGR2 (anterior gradient 2, protein disulphide isomerase family member)
- PROS1 (protein S)
- TATDN2 (TatD DNase domain containing 2)
- GNAI1 (G protein subunit alpha i1)
- SLC37A4 (solute carrier family 37 member 4)
- ABHD4 (abhydrolase domain containing 4, N-acyl phospholipase B)
- PTGS2 (prostaglandin-endoperoxide synthase 2)
- ZW10 (zw10 kinetochore protein)
- STAT3 (signal transducer and activator of transcription 3)
- CCDC92 (coiled-coil domain containing 92)
- LYN (LYN proto-oncogene, Src family tyrosine kinase)
- WIF1 (Wnt inhibitory factor 1)
- PTK2B (protein tyrosine kinase 2 beta)
- RAB31 (RAB31, member RAS oncogene family)
- UGDH (UDP-glucose 6-dehydrogenase)
- STXBP1 (syntaxin binding protein 1)
- SETD5 (SET domain containing 5)
- SFXN3 (sideroflexin 3)
- CBX6 (chromobox 6)
- CTDSP1 (CTD small phosphatase 1)
- ZNF189 (zinc finger protein 189)
- UBE4A (ubiquitination factor E4A)
- SCD (stearoyl-CoA desaturase)
- EMC3 (ER membrane protein complex subunit 3)
- STT3A (STT3 oligosaccharyltransferase complex catalytic subunit A)
- MICA (MHC class I polypeptide-related sequence A)
- DENND2D (DENN domain containing 2D)
- CST3 (cystatin C)
- SENP2 (SUMO specific peptidase 2)
- OCEL1 (occludin/ELL domain containing 1)
- CTNNBL1 (catenin beta like 1)
- NOL3 (nucleolar protein 3)
- VPS35 (VPS35 retromer complex component)
- KCTD5 (potassium channel tetramerization domain containing 5)
- ARCN1 (archain 1 coat protein complex I subunit delta)
- PPP2R1A (protein phosphatase 2 scaffold subunit Aalpha)
- EMP3 (epithelial membrane protein 3 (MAM blood group))
- ZNF761 (zinc finger protein 761)
- S100A10 (S100 calcium binding protein A10)
- POLR2B (RNA polymerase II subunit B)
- PRKAG1 (protein kinase AMP-activated non-catalytic subunit gamma 1)
- PARL (presenilin associated rhomboid like)
- MIDEAS (mitotic deacetylase associated SANT domain protein)
- MKRN2 (makorin ring finger protein 2)
- SREBF2 (sterol regulatory element binding transcription factor 2)
- SETD1B (SET domain containing 1B, histone lysine methyltransferase)
- TMBIM6 (transmembrane BAX inhibitor motif containing 6)
- AREL1 (apoptosis resistant E3 ubiquitin protein ligase 1)
- RNF220 (ring finger protein 220)
- KIAA0513 (KIAA0513)
- THYN1 (thymocyte nuclear protein 1)
- PLS1 (plastin 1)
- ZNF384 (zinc finger protein 384)
- IGFBP6 (insulin like growth factor binding protein 6)
- DOLK (dolichol kinase)
- PSMC1 (proteasome 26S subunit, ATPase 1)
- TOR1AIP2 (torsin 1A interacting protein 2)
- NDUFA8 (NADH:ubiquinone oxidoreductase subunit A8)
- ESRP2 (epithelial splicing regulatory protein 2)
- SLC39A7 (solute carrier family 39 member 7)
- NDUFAF1 (NADH:ubiquinone oxidoreductase complex assembly factor 1)
- TRAPPC4 (trafficking protein particle complex subunit 4)
- HDAC7 (histone deacetylase 7)
- TPD52L2 (TPD52 like 2)
- SNRNP35 (small nuclear ribonucleoprotein U11/U12 subunit 35)
- DCPS (decapping enzyme, scavenger)
- ALG9 (ALG9 alpha-1,2-mannosyltransferase)
- CCDC85C (coiled-coil domain containing 85C)
- CERS2 (ceramide synthase 2)
- MAP3K10 (mitogen-activated protein kinase kinase kinase 10)
- NUP210 (nucleoporin 210)
- WSB2 (WD repeat and SOCS box containing 2)
- PIK3R2 (phosphoinositide-3-kinase regulatory subunit 2)
- ANXA5 (annexin A5)
- SLC36A1 (solute carrier family 36 member 1)
- APLP2 (amyloid beta precursor like protein 2)
- PSMC3 (proteasome 26S subunit, ATPase 3)
- KLC1 (kinesin light chain 1)
- TBC1D13 (TBC1 domain family member 13)
- CKB (creatine kinase B)
- F2R (coagulation factor II thrombin receptor)
- TUSC2 (tumor suppressor 2, mitochondrial calcium regulator)
- RPL34 (ribosomal protein L34)
- RDH11 (retinol dehydrogenase 11)
- ARF5 (ARF GTPase 5)
- GPBP1L1 (GC-rich promoter binding protein 1 like 1)
- ANG (angiogenin)
- SNX10 (sorting nexin 10)
- CCL2 (C-C motif chemokine ligand 2)
- ALDH1A3 (aldehyde dehydrogenase 1 family member A3)
- AGPS (alkylglycerone phosphate synthase)
- UQCRC1 (ubiquinol-cytochrome c reductase core protein 1)
- DHX38 (DEAH-box helicase 38)
- KRI1 (KRI1 homolog)
- LOC124906748 (beta-defensin 4A)
- SHTN1 (shootin 1)

Decreased expression (251):
LYPLA1, DNAJA3, CCDC86, TNIP1, TIMM9, YME1L1, PCNA, PUF60, JMJD6, G3BP1, SLC7A5, MRPL15, STUB1, KRT14, LYPLA1-TCEA1, PSMG1, SAMSN1, UTP18, CD53, SLC35B1, MIS18BP1, ALOX5AP, PFKFB3, FKBP1C, RHOH,
NXT1, XPO7, ITPA, CTNND1, PLVAP, CRNKL1, PARD3, PTGER2, TSR3, IL2RA, NLRP4, HMHB1, N4BP3, SNX5, PIP4K2A, CD207, MAK16, PYCARD, GML, UBE2W, MYF5, PLXNC1, GAPDHS, MFHAS1, RAPSN,
WASHC4, TCF7L1, BANK1, SUV39H2, FOXI1, IL11RA, PRPF18, LPAR4, SLC30A1, ANKRD26, RFX4, ZNF26, USP2, CCN6, FHIT, KCNN3, COA4, FRAS1, TENM4, HOXB2, ZNF124, CD86, ENTPD1, SLC38A10, MLLT10,
FARP1, DAZ2, NTNG2, SPTA1, LOC128966601, TNFRSF8, NSFL1C, AUTS2, TGDS, CEACAM8, SNRPB, STK17B, TNNI2, SMG1, CD22, XIAP, CHRNB3, MRPL9, IDH3B, GRM6, MINDY3, TSHB, TENT4A, DRC11, SYNPO2L,
ALG13, TIMM10, IFNA7, PPID, CLEC4E, ERV3-1-ZNF117, ZNF34, DCAF13, CYTIP, TERF1, NLK, ZNF334, MYH8, TNFSF15, TASOR2, PANK2, BFAR, KIF16B, APMAP, CCR6, MS4A3, NES, DEPTOR, AIG1, LILRA3,
BFSP2, DIP2C, CBLL1, EYA3, TREM2, CHIT1, DZANK1, CD74, TLCD3A, MTMR7, HID1, HCRT, PRAMEF12, CYP7B1, WDR45B, FOCAD, NUP153, KIN, NOL10, ZNF107, NPY4R2, CCDC7, PSMB9, PRR14L, ADAM21,
RIN2, PRDM1, ANKRD7, MSTN, KIT, LAPTM5, PCDHGA5, MGAT4A, MAGEC1, SMIM5, DDX41, DEFA3, RAG2, MYO3A, LRP2, USP36, ZNF248, MAGEB3, MYO1D, LILRA1, MGAT4C, PPM1E, NANOG, COL8A1, ZNF208,
ZNF273, TUBA4A, ADAM18, GUCY2F, BCL7A, OR7E24, CUL2, CHD7, SLC39A14, PTTG2, RAB33A, FOXN2, BEND5, IFNA1, ACOXL, FPGT-TNNI3K, VPREB3, TH, ITGAM, ZXDB, LY75-CD302, LOC102724428, KRT20, ANGPT2, OR7A17,
PCDHGA8, PRDM5, LDHAL6B, ARHGEF10, VAMP5, MTNR1A, UPK3B, KIF24, UBOX5, RAD21L1, RAPGEF2, PRKDC, BTC, FN3KRP, BCAP29, TMLHE, FAM76A, SMAD5, TSC2, TEX14, AICDA, MYBPC2, PLSCR2, MAPK7, HESX1,
MAGEB4, MRPS17, LRRC47, TAF13, PMCH, H2AP, MYLK3, ANOS1, TNFRSF14, PCDHGA3, FAM13C, NSUN7, BID, KNL1, LARGE1, SLC25A31, SCGB2A2, DAZL, ZXDA, GTPBP10, FKBP4, NEIL1, MSR1, ANTKMT, ADAMTS20,
AFDN

Set: CRCGN017_MCF10A.WT.HP_24H:K16
2-aminoanthracene 101.3 um perturbation at 24 h in MCF10A.WT.HP (Carcinogenome)
